# VAMP1

Organism: Homo sapiens
Source: Harmonizome dataset CM4AI KOLF21J CRISPRi Gene Perturbation Atlas
Set type: gene perturbation
Association: gene-gene perturbation associations by differential expression of gene A following perturbation of gene B
Measurement: gene expression by RNA-seq

vesicle-associated membrane protein 1 (synaptobrevin 1). Synapotobrevins, syntaxins, and the synaptosomal-associated protein SNAP25 are the main components of a protein complex involved in the docking and/or fusion of synaptic vesicles with the presynaptic membrane. The protein encoded by this gene is a member of the vesicle-associated membrane protein (VAMP)/synaptobrevin family. Mutations in this gene are associated with autosomal dominant spastic ataxia 1. Multiple alternative splice variants have been described, but the full-length nature of some variants has not been defined. [provided by RefSeq, Jul 2014] (NCBI Entrez Gene Database, 6843)

Increased expression (221):
SYN2 AHSG ZNF521 NDST4 ADAM29 IL18 SPATA22 TRPA1 SLFN12L SLC52A1 HPX C2orf66 DES LOC124900192 LRTM2 AMH OR9H1 MUSK GOLGA8N PLN KCNIP3 ADAT3 SIX6 MISP MUC22
XPNPEP2 SRPX2 KRT25 SULT6B1 PIGW MRPL21 MS4A6E NRN1 SYCP2 PRKAG3 ACOT1 LAPTM5 CEMP1 SSTR1 TNFSF15 MYBPC1 PCDHB8 MCM2 TRIM73 UGT1A7 TRIM10 TRIM77 TMEM176A AVPR2 CABP4
SPINK6 ASPDH OR52A5 BTN1A1 SLC46A2 NXPE2 LOC107986837 SMIM40 CFAP65 CES4A C3AR1 YIPF7 CD300LF HTRA4 PDE1B LORICRIN TBXT RTL9 SCPPPQ1 EPCIP TMDD1 C17orf113 CFAP97D2 PEAK3 CATSPERZ
H2BC3 OTOR STX11 GLP2R KLRF2 SLAMF6 CDK7 SCRT1 CACNA1S C10orf67 GAST MYOC NR0B1 TACR2 ZNF705B ABCA8 GATA3 GATA6 CSAG3 TINAG GDF7 RAI14 ZSWIM2 EDN1 CALML5
APBB1IP LMOD3 MUC17 NUTM2B MRGPRE SAMD7 SERPINI2 CALR3 PSMA8 ALLC SLC34A3 TEX36 BARHL2 RPS21 GP5 PLBD1 C6orf163 BRDT ADNP2 KLF2 EWSR1 CTBP1 TREH FNDC9 CGB2
CCDC154 NOSIP PRR35 GREM1 SOST LHX6 MOBP EFCC1 NKX6-2 PMCH CASQ2 FKBP1C C22orf31 HIC1 ABCA4 STRC FRMPD1 HLA-DPA1 DNAJC5B ASCL1 DMRT1 TG APOA1 VAV1 CTSF
ITGB3 SLC38A8 BCL2L15 ZPLD1 KCNK16 SLC22A6 C21orf91 NUTM2E ERCC2 ATP5MGL RIBC2 NDUFB11 CHFR HEPACAM TRIM72 FAM229B ARGFX ARF6 CCM2L GSPT2 FKBP10 OR10A2 RNFT2 PDZD11 MIGA2
ENPP2 TSBP1 MARCHF3 GAL NDUFS6 GIT1 INTS4 PTPN3 CYP2R1 SH3BGR LYRM9 PHF3 ATG14 JOSD1 CHIC2 GPR173 ASAP3 HERPUD1 SUGP1 ZFP14 LAMP1 ZFHX2 ZNF555 ETFRF1 BRCA2
WDR4 SAMD10 ARHGEF40 RND2 MARS1 SERPINF2 LZTS2 SORBS3 ZNF385D PEMT SLC25A11 SMIM24 DNAJC5 STPG2 DZIP1L ITGA3 CST3 TMEM223 VAT1 DLL3 MICU1

Decreased expression (112):
PLCXD2, CERCAM, NLRC5, MARCHF10, RCAN1, SRPX, C2CD2L, NEURL1, KCNK10, KCNMB1, TMEM236, KIFC2, DDIT3, SYT5, GGCT, CRYAB, RBMS2, TRIM2, SDR42E2, TNFRSF21, SNPH, TMEM215, REN, ANKRD34A, SUSD2,
DKK2, PLK5, SLC6A3, C7orf57, RAMP3, SLC22A9, MC1R, ITIH6, NPTX1, ZNF341, PRRT4, AGBL4, PIH1D2, DNAJB13, KCNK4, BAIAP3, CFAP157, MAEL, ACTL8, PCDHGA1, PDGFA, PAFAH2, CYP2J2, CSP2, SAAL1,
AGMO, RIPK4, ZNF780B, RAB1A, CHRM3, RCAN2, PHLPP2, H2BC8, ANGPT1, FSD2, SLC1A2, NR2C1, KLK1, ARGLU1, TPH2, ADAMTS9, SEC14L5, UNC5A, NKD2, STARD13, ZNF536, FBXL12, TLR2, ZNF792, FGD6,
NOTCH1, ADHFE1, PITPNM3, DHX34, PGBD2, BRD10, NUDT3, ATRNL1, NOD1, ABCA5, GADD45B, KBTBD12, MAP1A, VLDLR, AARD, UQCR10, STYX, HIVEP1, ATP5PO, WDR26, UBR3, SLC66A3, TCL1B, ZNF57, CMYA5,
TMEM35B, FBP2, SLC35D1, CENPA, EMC1, B3GAT2, RUNX3, F2RL2, MORN1, ASL, RBM15B, NHSL3
